Organism: Homo sapiens
Source: Enrichr library LINCS L1000 Chem Pert Consensus Sigs
Set type: genes differentially expressed after treatment with a drug or compound
Resource: https://maayanlab.cloud/sigcom-lincs/#/Download

Up-regulated or higher (243):
HMGCS1, ATAD2, F2RL1, THBS2, SPRY2, ACTG2, A2M, NEK7, ITM2C, IGFBP5, RB1, SLBP, INHBA, HIRA, YBX3, SPP1, AK4, DDX3X, TOP2A, PALLD, PAQR6, CLASRP, PXDN, CD200, IGF2BP2,
BLNK, PNMA2, EZR, PRKCA, GPA33, CCNC, ZMIZ1, SRGN, CFAP20, UTP3, ENPP2, CHSY1, PLAGL1, MCAM, KTN1, VAT1, LYZ, GATA6, DLK1, SPON1, FPGS, CYTH1, DPYSL2, UCKL1, EDN1,
ACSL3, NPDC1, ACTN1, FCHO1, TCF7, FAR2, RAD9A, GDPD5, ANXA3, FHL1, SFRP1, KRT7, METRN, VIM, RAPGEF5, GPM6A, NDRG4, RAB11FIP1, ACTA2, PLAAT3, LIPG, RAB40B, CALD1, MMP11, PLIN3,
PMEPA1, EPPK1, PCLAF, IFI44L, ADM, ALCAM, EPB41L2, BLCAP, AKAP12, RNASET2, RBMS1, GNB2, MOAP1, PEG10, BAZ1A, CAV2, SLC4A4, IFIT1, TPM4, ITGA6, FERMT2, TPM2, NPTX2, PRR5L, BAALC,
LIMCH1, PTPRE, FABP1, MT1E, DDAH1, ZEB1, UGT2B28, FUBP1, RSRP1, SPRY4, NAA15, KLF6, RGS4, MBD2, DUSP6, WWTR1, GNAI2, TOB1, SQLE, TCF21, CCN1, CXCL8, SDC2, LGALS1, IL1RAP,
ZNF706, YWHAB, ALDH1A3, ICAM1, PEBP1, RPS6KA1, RAD21, CCL2, FZD6, MAP1S, CDR2L, SOSTDC1, MELK, ZNF207, KRT20, NFIB, MYL9, DNTT, SLC25A32, PKP2, CDC50A, PEG3, ZC2HC1A, CCN2, GUK1,
PIEZO1, GREM1, NDRG1, RHOB, EXT1, ARHGAP29, ADGRL2, ANKRD11, EIF3M, RAB31, ARHGDIB, KCTD12, INPP5A, CLIC4, F2R, JPT1, ISG15, SCG5, STMN2, GLIPR1, MAGEA3, MYO5C, DHRS2, DUSP1, SOBP,
GOLGA8A, GPRC5A, INAVA, MAB21L2, KRT8, HHEX, TNFAIP2, TUFT1, COL4A1, PTCH1, ADAM9, G0S2, PLEC, OXA1L, CTSD, MYH10, PADI2, PLSCR4, EFHD2, CREG1, FABP7, PLAT, FSCN1, PDLIM3, MAGEA12,
EFNA1, SAMD4A, KLF2, SPARC, TFRC, RNF11, CXADR, CD99, KAZN, WNT5A, SCG2, POLR2K, IER3, LRRFIP1, SYPL1, HIVEP2, WASHC4, TAGLN, ATP6V1D, COL4A2, CDH2, TSPAN7, SERPINE1, GJA1, NPR3,
MXRA7, DCK, PGRMC1, TMEM123, LBH, SOX4, MAGEA6, IFT57, FN1, ZDHHC11, TKT, CCNL1, SGCE, PTX3, CYP3A5, LGALS4, FLNB, VCL

Down-regulated or lower (242):
ABCC4 ACP2 ADAM28 ADGRG2 AGA AGR2 AIM2 AKR1C1 AKR1C2 AKR1C3 ALDH1A1 ALDH3A1 ALG6 AQP1 ARFGAP2 ARG2 ARHGEF2 ARL4A ASNS ATP2C1 AVEN BAG3 BASP1 BEX3 BPIFA1
CAPG CASC3 CBLB CBS CCL4 CD36 CD38 CES1 CFB CFH CHAC1 CHRDL1 CLEC2B COA3 CP CPA3 CPB1 CSF2RB CST3 CSTA CTSK CXCL14 CXCL2 CYB5R1 CYP1B1
CYTIP CYTL1 DCLK1 DCN DDIT3 DDIT4 DECR1 DERL2 DKK1 DNAJB1 DNAJC12 DNASE1L1 EGFL6 ELOVL6 EML3 ENPP4 ENTPD3 EPHX1 FBLN1 FBXO7 FKBP10 FKBP11 FKBP4 FLOT1 FTH1
FUT1 GABRP GAD1 GALC GALNT10 GPER1 GSTO1 GYG2 GZMA GZMB GZMK HAX1 HDDC2 HERPUD1 HLA-DMA HMGCL HMGN3 HOXC10 HS3ST1 HSPA1A HSPA2 HSPA5 HSPA6 HSPB8 HSPH1
ID1 IDO1 IGFBP6 IL27RA ISG20 JCHAIN KEAP1 KIAA0232 KIT KMO KRT13 KRT14 KRT15 KRT5 KRT6A KYNU LAGE3 LANCL2 LAPTM4B LCN2 LGALS8 LRRC15 LSM2 LTF LXN
LYRM1 MET MLPH MSMB MSRB2 NBAS NGRN NIPSNAP1 NIT2 NMT1 NOTCH2 NTS NUDCD3 OGFOD3 OLFML2B OLFML3 PCBD1 PCK2 PCP4 PDE4D PDGFC PDLIM1 PDZK1 PHGDH PIGV
PIK3CB PIR PLEKHA5 PLXNC1 PMF1 POMZP3 PPBP PPIE PPL PPM1H PRAME PRCP PRUNE1 PSAT1 PSMB10 PSMD4 PTGES PTGS2 PTHLH PTPN22 QPRT RAB13 RABGGTA RBM23 RCAN2
RCN1 RGS2 RMND5B RNF187 ROBO1 RXRA S100A4 SCN3A SCRN1 SCUBE2 SELENBP1 SERPINA3 SERPINH1 SETDB1 SFRP4 SHMT2 SHOX2 SIX2 SLAMF7 SLC11A2 SLC15A2 SLC35B1 SLC7A1 SLC7A11 SLPI
SMARCA2 SNAI2 SNAPC5 SNCA SPAG7 SPR ST7 STAMBP STAT6 STATH STC1 STC2 STEAP1 STK26 STK39 TATDN2 TDO2 TFF3 TFR2 THBS4 TIMELESS TMEM258 TMEM97 TRIB3 TRIM68
TRPS1 TSC22D3 TSKU TSPAN13 UBE2C UCHL1 VAMP8 VLDLR VOPP1 VPS72 WFDC2 WIF1 XBP1 XPOT ZBTB20 ZDHHC4 ZNF532

Gene set: Phenothrin
